CPC006 A375 6H-BRD-K92317137-10.0
Homo sapiens, Enrichr library LINCS L1000 Chem Pert

Set type: genes differentially expressed after treatment with a drug or compound
Resource: https://clue.io/

Up-regulated or higher (212):
GAPDH, GOLGB1, GYG2, TAF4, CD44, C1QA, ARHGAP35, TGFB2, LAP3, ATG13, EGFR, ARRB2, HOMER2, C3AR1, DHPS, IGHM, PPIL2, DSG2, GRM1, GHR, BATF, CR2, UTP14A, TMEM97, CFH,
IGFBP1, ZNF586, NPFF, DLGAP4, LOXL3, CAMKK2, ATP2C1, BRS3, EPOR, MAPK11, POLD4, BIN2, DPM2, PRCP, CCDC144A, DICER1, KXD1, FBLN1, ABRAXAS2, DDR1, SIRT3, DERA, OR10H2, NR4A3, CHD7,
EIF1AX, ANKRD36BP2, DMTN, CMPK1, ABI2, GTF2E2, CLEC16A, FBXL6, STUM, AKAP9, C11orf71, AK2, PHGDH, NREP, GTF2H3, HEMK1, BBX, P4HA2, IKBKB, CDC40, NOTCH1, CTBP1, ANKRA2, C1QB, RFC2,
ITGB3, COL10A1, CCR9, C2orf42, GPR22, AOC4P, CDKN1C, FAIM, PRKAG2, NR3C1, GTF3C2, NPTN, AMZ2, SUV39H1, PTPRF, ATP8B2, TCERG1, DHRS7, ATP11A, AURKB, AQP1, LRPAP1, GNAI3, CCND1, BTN2A2,
EZH2, FOXC2, CEP85, REG1CP, APOO, BSPRY, HNRNPAB, AKAP8L, C5, CIAO3, NPY, ZNF512B, CMAS, PAGR1, GRN, CHD8, H4C4, MPIG6B, STAT1, CENPI, HSP90B1, CEACAM1, CAV1, RHOV, ARHGAP33,
AURKA, NPTX1, ADH5, FUBP1, EDEM3, KHDRBS3, HTR5A, HCRT, ARHGAP19, KNL1, PLS1, C6orf47, CALM3, ALDH3A1, ZC3H7B, MNAT1, FN1, FAH, ECH1, GLP2R, CHMP4A, ATP1A1, BCLAF1, HERC6, GNL3LP1,
CRIM1, VWA7, AASS, LRRC15, BAP1, CMC2, CCL25, PRY, TLCD3A, ECHDC1, LAMB4, AKR1B1, DNAH6, IKBKE, CHMP6, CNPY2, DUSP5, DHRS12, ANKRD10, CCHCR1, UBQLN2, CCKBR, ELAC2, EPS8L1, NOSIP,
FGF5, LHX1, PMAIP1, HOXA1, MYOZ2, ABCA2, YJU2, CHMP1B, XRCC4, EN1, MTERF3, COPZ2, PRAF2, ESR1, DDX52, GK2, RAD50, ICAM3, PTK2B, ATP6V0A1, AP2S1, KAT7, CCDC59, DYNC1LI1, HOXB8,
REEP5, CTRB2, JPT2, HYMAI, HIGD2A, DENND5B, AKR7A2, CORO1A, ERG, FOXM1, GCFC2, HNF4G

Down-regulated or lower (38):
AAMDC, ADAP1, ARHGEF17, ATP6V0C, BCAT1, CD177, COPB2, CYLC1, DALRD3, EGFR, ENPP4, ERG28, GP1BA, GRIK3, GZMK, H2AC8, HAP1, HK3, HPN, HROB, HUNK, HUS1, IL6, JADE2, KIF14,
LIPA, PHC1, POP4, PTK2, PTPN6, SCARB1, SESN1, SLC75A1, SLF2, STAT5B, TDRD3, XPO7, ZNF821
